Organism: Homo sapiens
Source: Harmonizome dataset LINCS L1000 CMAP Signatures of Differentially Expressed Genes for Small Molecules
Set type: small molecule perturbation
Association: gene-small molecule associations by differential expression of gene following small molecule perturbation
Measurement: gene expression by L1000 assay

Increased expression (177):
HEBP1, VAT1, MT1M, CRLF1, SHANK2, WIPI1, RAP1GAP, HMOX1, GSTM3, METRN, GREM1, RIMS3, FUCA1, SLC25A4, ZBTB18, ACAA1, FADS3, FBXO2, ARL3, ITM2A, DDIT4, RHOB, DAB2, CYP26B1, BAD,
ACOT7, PRDX1, MT1G, PDE6D, CA2, IGFBP5, CREM, VCAM1, SERPINE2, INHBA, SUGCT, ALDOC, MT2A, MAGEB2, FN1, CYFIP2, OSR2, MAP1LC3B, NEU1, SAT1, MXRA7, IDI1, TSPAN13, PLAU, OSBPL1A,
CCNG2, ZDHHC11, CACNA2D2, ISG15, PCMT1, MT1E, MAP1A, ROGDI, CDKN1C, RCBTB1, TIMP3, CTSV, CGRRF1, HS3ST2, HSPA1A, MT1HL1, SNAP23, ID2, GLRX, 1060P11.3, SNN, SERPINI1, BLVRA, LGALS1, KCTD5,
ATP6AP2, PHYH, PALLD, OAT, PMP22, TUBB2A, ASMTL, CRIP1, NPC2, H1-2, UBE2A, CORO1A, CCN2, IFT20, IFI6, VIM, VAMP1, STX1A, YPEL5, PBXIP1, MT1H, MPC1, OGA, NUDT11, PAPSS2,
ABAT, SLC1A1, DCN, MAN1A1, ANXA6, CDKN1A, MT1X, CALD1, VAMP7, SPAG9, TSPAN7, PSPH, ARHGAP29, MT1F, TUBA1A, DNAJB9, CALCOCO2, EPHX1, TBPL1, RABAC1, BNIP3L, OPN3, COL10A1, DNAJB1, COX7A1,
STX7, NLRP2, IFIT1, DPYSL2, GRK5, SLC39A14, LGMN, RAD9A, PLA2G15, RAB29, MICB, TKTL1, CA4, AAMDC, LIPA, ACSF2, STK17A, NAT1, RGS16, TNNT1, VWA5A, SLC2A3, TSPAN4, SRGN, SIK1,
OSTM1, MIR22HG, FBLN5, RPS6KA2, CDK2AP2, GLS, FOXO4, TUFT1, SLC9A6, SGK1, ADCY9, COL3A1, INSIG1, GADD45B, TOB1, CHKA, SLC4A4, CCN1, FAM117A, SCPEP1, DSTN, PTP4A1, HSPA2, IL32, CALM1,
STXBP1, ASRGL1

Decreased expression (110):
ACP6, AIM2, AK4, ALCAM, ALDH3A1, AQP9, ARHGEF2, ATF5, AURKA, BCLAF1, BEX1, C2CD5, CA12, CCNA2, CFI, CFLAR, CKAP4, CSK, CTBP1, CYP3A5, DENND2D, DKK1, ECPAS, EIF4B, EMG1,
ERBB2, EREG, FANCL, FOSL1, GABPB1, GATAD1, GBP2, GOSR1, GPX2, GSAP, GTPBP8, HNRNPAB, HNRNPH1, HOXA10, HOXA5, HOXB2, IFI16, IRAK1, JADE2, KEAP1, KPNB1, KRT13, KYAT3, LAMC1, LBP,
LTF, LYZ, MCTP1, MDK, MECOM, MEIS2, MET, MICALL1, MPZL2, MTA1, MYC, NBN, NFKBIA, NIBAN1, NRIP1, NSMAF, NUP62, OBSL1, OGFOD3, P4HTM, PGLS, PHLDA1, PLBD1, PLK1, POU2AF1,
PPARG, PRR7, PSCA, PUF60, RCN1, RPS11, RTP4, S100A8, SERPINB1, SINHCAF, SLC35F2, SLC7A1, SLCO1B3, SMAD3, SMAGP, SNRPE, ST6GAL1, STAT6, SYNCRIP, TBC1D9, TCERG1, TDO2, TGOLN2, TLCD3A, TP53,
TPBG, TSEN2, TYMS, UBE2E3, USP22, WDR43, WEE1, ZBTB20, ZNF512B, ZNF652

Gene set: BRD-K12867552_-666_HT29_6.0_h_10.0_um
